Organism: Homo sapiens
Source: Enrichr library LINCS L1000 Chem Pert
Set type: genes differentially expressed after treatment with a drug or compound
Resource: https://clue.io/

Up-regulated or higher (86):
SDC4, SELENOP, ABCG1, MUM1, DLK1, N4BP2L2, TPBG, PPBP, CAMLG, MAFF, GOLGA8B, HBP1, KCNMA1, GOLGA8A, IDS, TLE1, CYB5R2, RUNX3, IRS2, LAMB2, HSPA2, RPL31, ZNF264, ITPR2, OXTR,
EGR1, IGFBP3, FOXO4, SECISBP2L, LDLR, CHI3L1, TNFSF10, COL18A1, LOC100272216, MAP7, KIF13B, GABARAPL1, LSS, LGALS8, BASP1, HEATR1, TRA2A, SORBS3, TFF3, HECA, MTSS1, ANKRD36B, GPR137B, NPIPB3, ERBB3,
IFITM1, KRT14, FADS1, ANXA1, CDKN1B, GPNMB, PLAGL1, MLPH, CDKN1C, NIBAN1, RPL38, BNIP3L, OPTN, FOXO3, AGTR1, AHNAK2, DUSP4, NEAT1, INSIG1, CTDSP2, LOC100506168, NOP53, RSRP1, TPP1, FDFT1,
ZNF292, HSD17B11, CD55, INSR, GLUL, FOXN3, FXR1, WAC, ENO2, KIZ, NOTCH2NLA

Down-regulated or lower (77):
- AKR1B10 (aldo-keto reductase family 1 member B10)
- ASF1B (anti-silencing function 1B histone chaperone)
- ATAD2 (ATPase family AAA domain containing 2)
- ATP1B1 (ATPase Na+/K+ transporting subunit beta 1)
- BIRC5 (baculoviral IAP repeat containing 5)
- BRCA1 (BRCA1 DNA repair associated)
- CA2 (carbonic anhydrase 2)
- CCNA2 (cyclin A2)
- CCNE2 (cyclin E2)
- CDC25A (cell division cycle 25A)
- CDC42 (cell division cycle 42)
- CDC6 (cell division cycle 6)
- CDK1 (cyclin dependent kinase 1)
- CDK2 (cyclin dependent kinase 2)
- CENPU (centromere protein U)
- CKAP4 (cytoskeleton associated protein 4)
- COL5A1 (collagen type V alpha 1 chain)
- DDIT4 (DNA damage inducible transcript 4)
- DSCC1 (DNA replication and sister chromatid cohesion 1)
- DTL (denticleless E3 ubiquitin protein ligase adapter)
- EIF4EBP1 (eukaryotic translation initiation factor 4E binding protein 1)
- EPHA3 (EPH receptor A3)
- FANCI (FA complementation group I)
- FEN1 (flap structure-specific endonuclease 1)
- GINS1 (GINS complex subunit 1)
- GINS2 (GINS complex subunit 2)
- H2AX (H2A.X variant histone)
- HAT1 (histone acetyltransferase 1)
- HSPA8 (heat shock protein family A (Hsp70) member 8)
- HSPH1 (heat shock protein family H (Hsp110) member 1)
- ID3 (inhibitor of DNA binding 3)
- JPT1 (Jupiter microtubule associated homolog 1)
- LAGE3 (L antigen family member 3)
- LAPTM4B (lysosomal protein transmembrane 4 beta)
- LMNB1 (lamin B1)
- LRRC59 (leucine rich repeat containing 59)
- LSM4 (LSM4 homolog, U6 small nuclear RNA and mRNA degradation associated)
- MAD2L1 (mitotic arrest deficient 2 like 1)
- MCM3 (minichromosome maintenance complex component 3)
- MCM6 (minichromosome maintenance complex component 6)
- MCM7 (minichromosome maintenance complex component 7)
- MELK (maternal embryonic leucine zipper kinase)
- MGP (matrix Gla protein)
- MRPS12 (mitochondrial ribosomal protein S12)
- MYBL2 (MYB proto-oncogene like 2)
- MYCBP (MYC binding protein)
- NCAPG2 (non-SMC condensin II complex subunit G2)
- NME1 (NME/NM23 nucleoside diphosphate kinase 1)
- NQO1 (NAD(P)H quinone dehydrogenase 1)
- NUSAP1 (nucleolar and spindle associated protein 1)
- ODC1 (ornithine decarboxylase 1)
- PARP2 (poly(ADP-ribose) polymerase 2)
- PBK (PDZ binding kinase)
- PCK2 (phosphoenolpyruvate carboxykinase 2, mitochondrial)
- PCLAF (PCNA clamp associated factor)
- PCNA (proliferating cell nuclear antigen)
- PDIA4 (protein disulfide isomerase family A member 4)
- PMAIP1 (phorbol-12-myristate-13-acetate-induced protein 1)
- PNP (purine nucleoside phosphorylase)
- RAB5IF (RAB5 interacting factor)
- RFC2 (replication factor C subunit 2)
- RFC3 (replication factor C subunit 3)
- RNASEH2A (ribonuclease H2 subunit A)
- RRM2 (ribonucleotide reductase regulatory subunit M2)
- SDC1 (syndecan 1)
- SHCBP1 (SHC binding and spindle associated 1)
- SLC7A5 (solute carrier family 7 member 5)
- SNRNP25 (small nuclear ribonucleoprotein U11/U12 subunit 25)
- SPINK1 (serine peptidase inhibitor Kazal type 1)
- TIMELESS (timeless circadian regulator)
- TK1 (thymidine kinase 1)
- TMPO (thymopoietin)
- TRIP13 (thyroid hormone receptor interactor 13)
- TUBG1 (tubulin gamma 1)
- TYMS (thymidylate synthetase)
- ZWILCH (zwilch kinetochore protein)
- ZWINT (ZW10 interacting kinetochore protein)

Gene set: LJP006 LNCAP 24H-PI-103-10
